# CRCGN014_HEPG2_3H:M03

Organism: Homo sapiens
Source: Harmonizome dataset Carcinogenome Chemical Perturbation Carcinogenicity Signatures
Set type: small molecule perturbation
Association: gene-small molecule perturbation associations by differential expression of gene following small molecule perturbation
Measurement: gene expression by L1000 assay

1,1-dichloroethane 38.6 um perturbation at 3 h in HEPG2 (Carcinogenome)

Increased expression (21):
- MAMLD1 (mastermind like domain containing 1)
- HERC6 (HECT and RLD domain containing E3 ubiquitin protein ligase family member 6)
- CBR3 (carbonyl reductase 3)
- DYNLT3 (dynein light chain Tctex-type 3)
- CXCL2 (C-X-C motif chemokine ligand 2)
- ABCC5 (ATP binding cassette subfamily C member 5)
- INPP4B (inositol polyphosphate-4-phosphatase type II B)
- CTSL (cathepsin L)
- CRTAP (cartilage associated protein)
- MLLT11 (MLLT11 transcription factor 7 cofactor)
- PEX11A (peroxisomal biogenesis factor 11 alpha)
- NOL3 (nucleolar protein 3)
- MAP7 (microtubule associated protein 7)
- GSTZ1 (glutathione S-transferase zeta 1)
- TNIP1 (TNFAIP3 interacting protein 1)
- ALDH7A1 (aldehyde dehydrogenase 7 family member A1)
- BAALC (BAALC binder of MAP3K1 and KLF4)
- DCUN1D4 (defective in cullin neddylation 1 domain containing 4)
- CLOCK (clock circadian regulator)
- ABCG5 (ATP binding cassette subfamily G member 5)
- GPER1 (G protein-coupled estrogen receptor 1)

Decreased expression (29):
PCNA, VAT1, DNM1L, IARS2, LDHD, ST6GALNAC2, OXA1L, TUBB6, CCDC86, CDKN1B, HMG20B, SLC35F2, CDC20, CDC25B, FBXL12, ZNF586, CHMP4B, PPP2R3C, DERA, RGS2, MAP4K4, CHEK1, TLR4, NSFL1C, MS4A3,
TXNDC9, ARID3A, ALKBH1, OVOL2
